Gene list: CC-03-PW00_1uM
Species: Homo sapiens
Database: Harmonizome dataset NIBR DRUG-seq U2OS MoA Box Gene Expression Profiles
Description: Dose=1uM, (S)-1-(6-Chloro-1-isobutyl-3,4-dihydro-1H-pyrido[3,4-b]indol-2(9H)-yl)-3-(4,4-difluoropiperidin-1-yl)propan-1-one, Antimicrobial;Inhibitor of pyrimidine biosynthesis targeting DHODH (Novartis, 71553607)
Link: https://pubchem.ncbi.nlm.nih.gov/compound/71553607
Set type: drug perturbation
Association: gene-drug perturbation associations by differential expression of gene following drug perturbation
Measurement: gene expression by RNA-seq

Increased expression (593):
GPX1, PHLDA2, C19orf33, TMSB10, PRDX1, RNASEH2C, CCDC85B, DCXR, LAGE3, RPS19, POLR2L, MDK, FDXR, SELENOM, S100A6, JPT1, ISG15, HCFC1R1, SERF2, TP53I3, SELENOW, GPNMB, GPX4, PHPT1, TUBB2A,
NENF, DDTL, SH3BGRL3, NAXE, COTL1, TK1, ELOB, NNMT, OAZ1, IFI27L2, MYL12A, PPDPF, DENND10, LY6E, MEA1, OST4, KRTAP2-3, RPLP1, LARP6, SLC25A21, REXO2, NAA38, C1orf122, ATP5IF1, S100A2,
TSTD1, MAGED2, C5orf46, HES6, SF3B5, TUBA4A, INSL4, BEX2, BDH1, GAST, UBA52, TMEM160, CNFN, MZT2A, RABAC1, MT1X, SERTAD1, RHOG, VSTM1, PNPLA2, RPP21, ATOX1, CDK2AP2, SLC25A1, NME3,
AVPI1, FAU, TIMP1, IFI30, S100A9, HLA-E, GAPDH, CCT4, HSPB1, RPS15, SCAND1, NDUFA2, BOLA2B, SAC3D1, RPS4X, ROMO1, SUGCT, CDPF1, TUBA1A, RPL35, BCL7C, SERPINE1, LCE1B, RPS2, CKB,
RPLP2, SH3BP4, EIF4A3, TPI1, FTL, LRATD1, PIDD1, CIB1, QPRT, LCE1E, YIF1B, CDIP1, PTMS, C8orf82, CD63, SLC25A39, LOC112694756, NDUFA13, PARD6G, NEDD4L, FAM89B, SMIM29, PGF, TMEM256, AKR7A2,
DISP3, MARCKSL1, PLK3, GALK1, CIAO2B, ATP6V0B, GPS2, PGP, EGFL7, LAMTOR4, SLC6A8, NDUFB2, BLOC1S1, RRAS, UBB, S100A13, PFDN5, FSCN1, SH3D19, RTL8C, COX14, TAF10, PNKD, RPL28, PDLIM7,
PHLDA3, NXN, VKORC1, MIEN1, BAX, TUBA1B, MZT2B, GDF15, DGAT1, GUK1, UQCRQ, RHOB, RPL31, MIB2, NDUFB11, RAD51C, NDUFAF3, DYNLL2, TNFSF9, NINJ1, NDUFB9, BIK, RPP25L, NECTIN4, HRNR,
TLNRD1, FBXW5, GSTK1, BLVRB, FDFT1, NDUFA3, TRAF4, COX6B1, MICA, LMNA, CLTB, CARHSP1, MKNK2, JUND, ALDOC, RPS5, POLD4, UPF3A, APRT, FAM120C, METRN, SYNGR1, NGFR, PRDX5, IER5,
AKR1A1, COX8A, GSTP1, C11orf86, SNRNP25, RPL29, SPANXN3, COX5B, GPX3, PTK2, CCN2, SPTAN1, DESI2, TAGLN, VPS28, POP5, MED29, MYL9, PSME2, CTTN, COX6A1, SPANXB1, TAX1BP3, CHAMP1, COX7C,
SCO2, TROAP, ZCCHC24, MCRIP1, DEF8, RPL10L, RHOC, NANS, POP7, RPS10, RPS28, PTRH1, S100A10, RPL12, FST, GSDMD, KRT17, NDRG1, ERG28, AGPAT2, HLA-A, UQCRC1, DBI, SOD1, C11orf96,
ARID5A, GABARAP, POLR2I, C11orf24, PFN1, GAMT, NEFL, TMED1, B3GAT3, PRAF2, ACSS2, PEBP1, FBXL15, C19orf81, IGFBP6, A1BG, PRXL2B, MRPL41, RNASEH2A, CUTA, TINAGL1, MVD, MOGAT1, CST3, SRRT,
ATP5MC1, YDJC, S100A4, RGS16, RND1, NOP56, ZNF749, UNC119, NDST2, SELENOH, ASL, PHKG2, BRMS1L, SSR4, C19orf12, SPHK1, GMPPB, ECH1, BBC3, FUOM, NBEAL1, CLEC11A, FAM107B, YIF1A, ZNF644,
THEM4, UCP2, TECR, CCL26, NCAPG, COPRS, GRIN2C, TMEM141, MLF2, CREB5, MRPL13, TCTA, APLP1, CSRP1, TMEM106C, PRR20G, RHOF, CRTAC1, HLA-B, CREB3L4, TSPYL2, PRMT2IP, NME2, TXNDC17, MMP23B,
EI24, MIMS2, TENT5C, FKBP2, OGFR, FOLR3, CHCHD7, HDAC5, FKBP1A, CDC42EP1, IFITM2, RPS9, SPAG4, YPEL3, CCS, PPP1R14B, LSM7, TAGLN2, IER3, TRMT112, PLCB3, UBE2QL1, KLHL24, FTH1, SNRPD2,
MRPS16, CCND1, RFNG, RGS2, RUSC1, BORCS6, EPHA2, STK17A, IRF3, SPANXA1, CD320, ZNRD2, ATG2A, LY6K, SLPI, UROD, SYTL3, COMMD5, SYCE1L, NDUFB7, RPL36, DNLZ, SLC30A3, FAM53C, APOL1,
CCND3, FRG2, GSTT2, CRLF1, STARD10, MAFF, COPS6, TXNIP, MXD3, EMD, MRPS26, NDUFA11, NME4, UBL5, TMEM107, BTG2, CDKN1C, RPS24, MPND, CLIC3, PLXNB2, COXFA4, MMACHC, HAPLN3, RNF39,
C11orf68, MSX1, PLPP5, COPE, WWOX, VAMP1, RABIF, GADD45GIP1, B2M, RUNX2, PDLIM4, SCRN2, SEC14L2, RPUSD2, MYL6, SULF2, NDUFS5, GNB2, ABHD14A, BEST3, ACD, DPM3, CD70, KCNF1, LGALS3,
MTHFD2L, DUSP2, MAFK, COQ10A, RPL11, SLC25A19, SLC33A2, NXF1, VMA21, HOXA5, RCOR3, RPS11, TBL3, FLNC, TMEM255A, CAMK1, PAXX, BCAS4, POLE4, RPL18A, UQCRH, RELT, PAGE2B, EMP2, CCNE1,
STX5, RPL26, CEP89, AP3B2, RPS18, SELENBP1, SQSTM1, IL11, ATF3, SIGIRR, NME1-NME2, IL32, EGFLAM, TMPRSS5, PLEKHH2, CENPT, PSMD2, SLC48A1, ADRM1, KDM5B, HMOX2, UPP1, TMEM158, RRAD, PINK1,
EVA1A, MYBL2, SYNJ2, BSG, GPAA1, TLE5, MAP1LC3B, AP2M1, EDEM2, PRDX2, ATP5F1D, CDC42EP3, EPC1, PSMB9, PDE6G, ETV4, PTTG1, BBS7, SLC29A3, HEXIM1, TNS4, GSN, ELOVL4, PDZD2, URGCP-MRPS24,
IFI6, SSH2, SLC17A7, WIPF1, TOMM34, PSMB3, PRADC1, WDR45, PAG1, CST2, SMTN, C22orf39, TMEM208, JOSD2, PRELID2, IFITM3, NECAB3, SGK1, TACC1, RAB40B, ARL9, SNN, LRRC41, GGCX, P4HTM,
F2R, PTPRN, SERPING1, P3H4, MAP2K3, MXD4, GRINA, ARC, MYEOV, PITHD1, SLC2A3, ARG2, MTA3, EEF1D, GLUL, DMKN, MTURN, PIKFYVE, ISL2, SOWAHC, PQBP1, AMDHD2, RAB11FIP5, NDUFS6, ORMDL2,
BORCS8, ENDOG, SGSM1, SPRR2D, TMEM52, APOBEC3C, CGGBP1, CLDND2, GATA4, NCAPH2, GCAT, APEH, CALM1, NRIP3, ERV3-1, CSF1, MAPK8IP1, FLCN, TMED3, MAFA, ROGDI, INKA2, RPS27L, HMOX1, C12orf57,
NDRG4, LPAR4, CRIP2, NADSYN1, NRBP1, TNFAIP2, CARD19, PSMB6, CLPP, MAP4K2, NKD2, LRRC8A, ANTKMT, NLRP1, MUC12, SIKE1, NDUFC2, ZG16B

Decreased expression (793):
ID1 SKA2 DTYMK RAD23A RPL22L1 RAB32 XPC RUVBL1 MCM6 CDKN3 MRPL58 DHRS2 PCLO IMPA2 HSPA8 MCM3 TPM1 HSP90AB1 EIF3C RBM3 MELK SERPINB6 HADH PSMD7 NONO
PPM1G EWSR1 KPNB1 SF3B3 AFG3L2 PEX14 TUBB EIF2S1 HMGCL BABAM2 DNAJC11 CMSS1 CCNI APEX1 MRRF CIRBP MTHFD2 ANP32B PSMD3 SERPINH1 CPNE1 CCT7 RNF103-CHMP3 DNPEP GNB1L
ARPIN-AP3S2 KRT75 PGM1 GNB1 POLA2 TMX2 NRDC GATAD2B C15orf61 TCF25 HDDC2 ANAPC7 C9orf85 CCT6A DYNLT1 TRA2B HINT2 HMBS GGA3 BUB1B NUCKS1 ACBD6 PTMA GPC6 COA5
PIF1 NF2 VPS39 NCBP1 NPM1 SUPT16H KCNN4 TRPC4AP CENPF EXT1 FARSB HAUS4 SMG9 XPO1 MCM7 DUT BMS1 PET117 FANCC DNAJC5 KIF18B EXOSC7 RFT1 FRMD5 COG2
CCT3 COMT MTHFD1 PHB2 SNRPA IL31RA NCAPD2 XRN2 TMEM245 ATF4 AP3D1 CSDE1 SRSF2 CLTC TSPAN3 KTN1 TIMMDC1 VPS4A PEF1 SMC4 EFR3A HSP90B1 MRPL20 PRR11 KHDRBS1
PGRMC2 MTHFD1L NADK2 LAMTOR1 EXOSC8 MKKS DHODH DUS2 DNAJC1 UBE2V2 CDCA4 HNRNPD GATB NSMCE2 PARD3 HNRNPA1 SRSF5 POLR3C PPP6R2 ATXN10 TRIP13 HNRNPA2B1 DCTD CHD4 PRPF19
SUN2 RBM10 SMIM19 IARS2 GAS6 DENR SERBP1 WDR59 LETMD1 PPIL1 COX15 KXD1 PMVK ITGB3BP MRPL44 SRFBP1 HDGF CCDC25 NFIB RXYLT1 EIF4EBP2 IFT52 THG1L FAF1 SMARCA4
CCBE1 PSMA1 DAG1 TKFC SDSL GSTZ1 CUEDC2 SLC7A11 MRPS9 MRPS27 TRAP1 CMC1 NAT10 COMMD6 RHOBTB3 POLR2J EIF2S3 MAP4 RAN NPRL3 MICOS10 REPS1 MRPS18B HEMK1 RASA4B
DGUOK CAV1 CDKAL1 RUFY1 AGGF1 UBAP1 STAU2 EIF6 ATRAID FAM120B SNX17 TAOK1 UBE2E2 DPH5 ORC5 UBE2D2 UBE2E3 EBNA1BP2 CHMP4B TPX2 HNRNPDL NCK2 FTO TAFA5 HMMR
P3H1 MYH9 SRSF1 PTPRF FADD DNAJA3 TRIM16 FBXO9 TRIP10 MCM5 ARMC7 SET VCL CDK14 SNRNP200 NSMCE1 C1orf198 HOXA7 KIF4A ATXN2 NEDD8 ADNP DBN1 PPP1R10 C1orf53
COPZ1 RPN1 LONP2 TENM3 TSPAN5 LAYN PRKAG1 ARCN1 PIGU SRSF9 CDC123 CNDP2 WDFY3 HSPA5 WDR82 NAP1L1 CHCHD5 RRM2 PPP1CC TIMM9 BOD1 TBC1D5 NFYC DCBLD2 RNF187
RTF2 EME1 MICU1 TMEM106B KIF23 SIPA1L1 ARPC4-TTLL3 OCIAD1 RPL26L1 KIAA0319L EDN2 PKP4 ZNF280D PRC1 DIS3L TBC1D7 ACKR3 TBC1D1 EIF2S2 ARHGAP35 LNP1 CHCHD3 USP5 VAC14 MED10
MAN1B1 RBMS3 SLC30A9 SLC12A7 GPT2 PWWP3A SCFD2 IFT43 EEF1A1 PRMT5 AHCYL1 CRADD CYB5D2 SRP72 STN1 RPL23 STEAP3 ZC3H11A ERI3 CENPO GPBP1 ILF3 NUP98 SMC1A EIF5
SLC1A5 MESD PCBD2 MAP2K5 ASPHD2 ILF2 SKA1 ABCF2 UBOX5 NDUFAF2 DCAF8 ARHGAP11A TAF12 TSG101 LARP1 MCRS1 TNFRSF1A CNOT11 TAB2 RTCB MAB21L4 ATAD3B TTF2 XPNPEP3 DRG2
UBLCP1 ACTG1 MORF4L1 SRSF4 UBA3 CPSF3 ARIH2 HNRNPK ATF6 GMDS CBX1 CHURC1-FNTB TMSB4X MRPS10 ARFGEF2 EEF2 ERBIN HSPA13 COG5 PLEKHG3 SPECC1L LZTS3 OLA1 LSM1 GAR1
MRPL12 MRPL18 LRRC42 PLPP4 ZNF609 THUMPD3 SNRPB CNOT7 TMEM45A CMTM8 HUWE1 RABL2B JPT2 DDX17 RMI2 NUP54 CBY1 DGCR8 MLH1 LRRN1 RHBDF2 LSM6 IMPDH2 EIF4A2 SLC39A14
CTNNA1 ADCY8 ARHGAP19 CDYL2 MSRB2 UTP18 NIPSNAP1 MKI67 INTS9 EEFSEC POMT1 GSK3B PMEPA1 ACYP2 TMEM203 DDX18 MRPL37 KIF5B TXN2 MSI2 AURKA CNKSR3 SNTB2 PTPRG CCT5
TXNRD1 DOCK2 TOMM40 AAGAB CAPN2 XRCC5 RBFOX2 EPHB2 POLR1D CNPY4 PFDN1 DNAAF5 SERTAD4 RNASEH1 ZBED4 ATRIP CCDC85C DGCR2 FSTL1 GLRX3 GRAMD4 RSRC1 ALDH1L1 KCTD15 CCNB1IP1
SND1 COL4A2 ANXA10 IGBP1 SMG1 PRKCA WDR3 HNRNPA3 CPA4 SLC38A10 NMNAT1 CSKMT BCKDHA ASXL1 PES1 IPO9 SLC1A4 PRPF4 EDIL3 PHF5A CHCHD6 DTD1 CAB39 PFAS HSD17B4
TOMM70 POLDIP2 IMMP1L GBE1 MAPKAP1 LRRN2 ZNF395 ITGA3 SIK3 FAHD1 COMMD3-BMI1 CDK4 TRAPPC9 MBNL1 LSM14B WDR46 VIM CCNY GTF2IRD1 WNT5B PSRC1 CANX ZXDB SUPT20H HNRNPU
MRPL57 DHRSX SDF2 LEPROTL1 ANP32A TACC3 WASHC5 ADSL GINS1 SNX9 HNRNPH3 PPP1R13L KLHL5 GALE INPP4B SAP30L CENPH KAT14 PDIA6 CINP KRT10 TBCD RAB8A COMMD7 TXNRD2
ARL6IP6 SARS2 PCYOX1L MAGED1 NUDCD1 PHF19 USO1 NLRP4 TGOLN2 GDNF NDUFV3 PIGV POFUT1 ZWILCH ZMYM4 NME7 SHC1 DEK NUDT18 PFKP HDAC3 WDR33 TCF12 KPNA2 XRCC6
RCC1L HSPBP1 MRC2 KCMF1 RPA3 BTBD1 DHX35 CKS1B AKIP1 VPS13B SLC25A3 ITGAE TUBGCP5 SMAP1 FAM20C UBR5 MCTS1 ADORA2B DARS2 MED14 MRPS33 COG4 STOML2 MIMS1 AGAP6
CS ZNF207 DCTN2 RAB7A SLC2A1 HNRNPUL1 GTF3C2 ANAPC16 PTGES3 PABPC1 CDC20 MRFAP1 DNMT1 SNRPC NOLC1 RAP1GDS1 CRELD1 GPR146 CRTAP BPHL COL12A1 FUT8 VEZF1 PPP1R26 VAPA
KLHDC4 PKIG P4HB PMPCA TANC2 TMED2 SSR1 RAB3GAP1 NCALD RAI14 SMIM44 MAGEA8 PCDHB16 EEF2KMT POLR2B TCP11L1 SDC3 WDR76 HDAC1 ZFR RNF26 FNTA HNRNPC LONP1 CSAG3
CTDSPL ETS1 VRK2 MAGEA4 ZFAND3 SPG7 NAA20 FAM168B LDAH DHX15 ARMC8 ZCRB1 LAMC1 OXA1L BNC2 SLC19A1 PACSIN2 CFDP1 NEDD4 MAGEA3 BIRC5 UBE3A PTCD2 RHNO1 POLR1B
STAMBP DAXX ZSCAN32 RHBDD1 SMIM20 ARFRP1 COQ9 COL16A1 ZBTB25 UBE2R2 DFFA MED24 MAGOHB ADGRL2 COL1A1 LMNB1 BCL10 COIL AP3S2 CBX3 NACA PLCXD1 STARD8 HNRNPAB PSMG2
LSM14A HENMT1 AK5 CLNS1A CEBPG MAP3K20 CALU BCAT2 SPAG9 SERINC3 SDK1 PTPRM WDR19 LAMA5 PPWD1 TRRAP SSR2 ELFN1 SFPQ USP7 COX7A2L DAZAP1 UBE2D3 PRNP GTSE1
PABPC4 INTS14 COMMD2 MRAS UBE2J2 PDCD10 RECK DDX10 LIMS1 CLCN7 BRAT1 RRP12 CXCL14 GDI2 PBX3 KAT8 TIPE1 HSPD1 NXT1 PTCD3 INTS4 PUS1 DERA UBE2K SEMA3C
RAB10 GFM2 CLTCL1 MRPS21 PPP4C CDH4 LAPTM4B FN1 ASAP1 RRP36 ELAC1 SEPTIN9 NDUFAB1 EXOC5 ACTR3 NGRN CNBP ZNF410 CCNB1 SRPX CDK5RAP2 ASTN2 PYGL TXNDC5 DDIT4
TLCD3A DLGAP5 EIF3M NOC2L PAX5 SRP9 CCDC80 SEC22C FBXO42 PBK BORA TRMT10B EID1 WAC HPS4 EIF2A DKC1 NLRP2B ZNF37A RBIS UBTF TMEM101 NLN PSPH TRAIP
HEMK2 MAP3K7 STYXL1 CHURC1 CANT1 NCOA1 FNBP1 REST GPATCH4 ZNF766 UBA2 AZIN1 RHOA IGF2BP2 SSRP1 KAZN CLSPN POLR3K
